Organism: Homo sapiens
Source: Harmonizome dataset Tahoe Therapeutics Tahoe 100M Perturbation Atlas
Set type: drug perturbation
Association: gene-drug perturbation associations by differential expression of gene following drug perturbation
Measurement: gene expression by RNA-seq

Increased expression (100):
- HDAC9 (histone deacetylase 9)
- DCBLD2 (discoidin, CUB and LCCL domain containing 2)
- MT2A (metallothionein 2A)
- CD44 (CD44 molecule (IN blood group))
- RPS12 (ribosomal protein S12)
- ITGA2 (integrin subunit alpha 2)
- ZBTB38 (zinc finger and BTB domain containing 38)
- VIM (vimentin)
- MAGI2 (membrane associated guanylate kinase, WW and PDZ domain containing 2)
- ZSWIM6 (zinc finger SWIM-type containing 6)
- RPS3 (ribosomal protein S3)
- RPL37A (ribosomal protein L37a)
- AKAP12 (A-kinase anchoring protein 12)
- STC1 (stanniocalcin 1)
- HMGA2 (high mobility group AT-hook 2)
- NAV2 (neuron navigator 2)
- ENO1 (enolase 1)
- ASPH (aspartate beta-hydroxylase)
- GBE1 (1,4-alpha-glucan branching enzyme 1)
- HSP90AA1 (heat shock protein 90 alpha family class A member 1)
- HIVEP2 (HIVEP zinc finger 2)
- RND3 (Rho family GTPase 3)
- KYNU (kynureninase)
- TGFBI (transforming growth factor beta induced)
- TRIO (trio Rho guanine nucleotide exchange factor)
- INTS6 (integrator complex subunit 6)
- GPC6 (glypican 6)
- SQSTM1 (sequestosome 1)
- PARP14 (poly(ADP-ribose) polymerase family member 14)
- NR3C1 (nuclear receptor subfamily 3 group C member 1)
- FNIP1 (folliculin interacting protein 1)
- SERPINE1 (serpin family E member 1)
- IFIT3 (interferon induced protein with tetratricopeptide repeats 3)
- ANKRD1 (ankyrin repeat domain 1)
- SOX9 (SRY-box transcription factor 9)
- HLA-A (major histocompatibility complex, class I, A)
- GOLGB1 (golgin B1)
- FBXL7 (F-box and leucine rich repeat protein 7)
- ATP2B1 (ATPase plasma membrane Ca2+ transporting 1)
- HLA-B (major histocompatibility complex, class I, B)
- ITGA3 (integrin subunit alpha 3)
- KCNMA1 (potassium calcium-activated channel subfamily M alpha 1)
- RHOBTB3 (Rho related BTB domain containing 3)
- IQCJ-SCHIP1 (IQCJ-SCHIP1 readthrough)
- IFIT2 (interferon induced protein with tetratricopeptide repeats 2)
- CDH13 (cadherin 13)
- RPL9 (ribosomal protein L9)
- NEDD4L (NEDD4 like E3 ubiquitin protein ligase)
- RPS8 (ribosomal protein S8)
- RPS17 (ribosomal protein S17)
- RPL4 (ribosomal protein L4)
- EPAS1 (endothelial PAS domain protein 1)
- BICC1 (BicC family RNA binding protein 1)
- SIPA1L1 (signal induced proliferation associated 1 like 1)
- TMEM132D (transmembrane protein 132D)
- RACK1 (receptor for activated C kinase 1)
- ATXN1 (ataxin 1)
- AGAP1 (ArfGAP with GTPase domain, ankyrin repeat and PH domain 1)
- FTL (ferritin light chain)
- IMMP2L (inner mitochondrial membrane peptidase subunit 2)
- ETS1 (ETS proto-oncogene 1, transcription factor)
- EIF2AK2 (eukaryotic translation initiation factor 2 alpha kinase 2)
- RBMS3 (RNA binding motif single stranded interacting protein 3)
- ABL2 (ABL proto-oncogene 2, non-receptor tyrosine kinase)
- INHBA (inhibin subunit beta A)
- DUSP10 (dual specificity phosphatase 10)
- TPT1 (tumor protein, translationally-controlled 1)
- IRAK2 (interleukin 1 receptor associated kinase 2)
- TGM2 (transglutaminase 2)
- MBD5 (methyl-CpG binding domain protein 5)
- SVIL (supervillin)
- PPFIBP1 (PPFIB scaffold protein 1)
- SP100 (SP100 nuclear body protein)
- RPL19 (ribosomal protein L19)
- RPS23 (ribosomal protein S23)
- EFNA5 (ephrin A5)
- RPL26 (ribosomal protein L26)
- PMP22 (peripheral myelin protein 22)
- RPL12 (ribosomal protein L12)
- IFI6 (interferon alpha inducible protein 6)
- PITPNC1 (phosphatidylinositol transfer protein cytoplasmic 1)
- VCL (vinculin)
- JMJD1C (jumonji domain containing 1C)
- TRIM55 (tripartite motif containing 55)
- WWOX (WW domain containing oxidoreductase)
- IFI16 (interferon gamma inducible protein 16)
- BACE2 (beta-secretase 2)
- LAMC1 (laminin subunit gamma 1)
- HOMER1 (homer scaffold protein 1)
- TNIP1 (TNFAIP3 interacting protein 1)
- RPL5 (ribosomal protein L5)
- ALCAM (activated leukocyte cell adhesion molecule)
- FLOT1 (flotillin 1)
- RBFOX1 (RNA binding fox-1 homolog 1)
- RUNX1 (RUNX family transcription factor 1)
- TNFAIP3 (TNF alpha induced protein 3)
- NPM1 (nucleophosmin 1)
- FOSL1 (FOS like 1, AP-1 transcription factor subunit)
- SLC4A7 (solute carrier family 4 member 7)
- WWTR1 (WW domain containing transcription regulator 1)

Decreased expression (100):
- FN1 (fibronectin 1)
- SOD2 (superoxide dismutase 2)
- UGCG (UDP-glucose ceramide glucosyltransferase)
- CADM1 (cell adhesion molecule 1)
- SPARC (secreted protein acidic and cysteine rich)
- ERO1A (endoplasmic reticulum oxidoreductase 1 alpha)
- NAMPT (nicotinamide phosphoribosyltransferase)
- ELL2 (elongation factor for RNA polymerase II 2)
- TSC22D2 (TSC22 domain family member 2)
- VEGFA (vascular endothelial growth factor A)
- FNDC3B (fibronectin type III domain containing 3B)
- ZNF292 (zinc finger protein 292)
- SCD (stearoyl-CoA desaturase)
- RBPJ (recombination signal binding protein for immunoglobulin kappa J region)
- FRMD4A (FERM domain containing 4A)
- ATP13A3 (ATPase 13A3)
- WSB1 (WD repeat and SOCS box containing 1)
- SPAG9 (sperm associated antigen 9)
- OGA (O-GlcNAcase)
- ZFAND3 (zinc finger AN1-type containing 3)
- HELZ (helicase with zinc finger)
- RBM39 (RNA binding motif protein 39)
- PDE10A (phosphodiesterase 10A)
- ITGB1 (integrin subunit beta 1)
- RTN4 (reticulon 4)
- P4HA1 (prolyl 4-hydroxylase subunit alpha 1)
- PABPC1 (poly(A) binding protein cytoplasmic 1)
- FOXO3 (forkhead box O3)
- NT5C2 (5'-nucleotidase, cytosolic II)
- QKI (QKI, KH domain containing RNA binding)
- ADM (adrenomedullin)
- CTSD (cathepsin D)
- KDM3A (lysine demethylase 3A)
- LOC112694756 (uncharaterized LOC112694756)
- NPEPPS (aminopeptidase puromycin sensitive)
- WDR45B (WD repeat domain 45B)
- UBA6 (ubiquitin like modifier activating enzyme 6)
- MATR3 (matrin 3)
- PHF21A (PHD finger protein 21A)
- P4HA2 (prolyl 4-hydroxylase subunit alpha 2)
- FHIP1A (FHF complex subunit HOOK interacting protein 1A)
- IGFBP3 (insulin like growth factor binding protein 3)
- TMEM123 (transmembrane protein 123)
- HSP90B1 (heat shock protein 90 beta family member 1)
- MXI1 (MAX interactor 1, dimerization protein)
- YBX1 (Y-box binding protein 1)
- TAPBP (TAP binding protein)
- ANLN (anillin, actin binding protein)
- RLF (RLF zinc finger)
- COL1A2 (collagen type I alpha 2 chain)
- KIF13A (kinesin family member 13A)
- RAB6A (RAB6A, member RAS oncogene family)
- LCORL (ligand dependent nuclear receptor corepressor like)
- GOLGA4 (golgin A4)
- MYH9 (myosin heavy chain 9)
- PJA2 (praja ring finger ubiquitin ligase 2)
- TFG (trafficking from ER to golgi regulator)
- EDIL3 (EGF like and discoidin domains 3)
- PTMA (prothymosin alpha)
- YWHAZ (tyrosine 3-monooxygenase/tryptophan 5-monooxygenase activation protein zeta)
- AKT3 (AKT serine/threonine kinase 3)
- KMT2E (lysine methyltransferase 2E (inactive))
- ARF4 (ARF GTPase 4)
- GNAS (GNAS complex locus)
- KDM5B (lysine demethylase 5B)
- PTPRJ (protein tyrosine phosphatase receptor type J)
- PIK3C2A (phosphatidylinositol-4-phosphate 3-kinase catalytic subunit type 2 alpha)
- TENT5A (terminal nucleotidyltransferase 5A)
- CANX (calnexin)
- AFF4 (ALF transcription elongation factor 4)
- ZNF207 (zinc finger protein 207)
- HILPDA (hypoxia inducible lipid droplet associated)
- TPM4 (tropomyosin 4)
- ZMYND8 (zinc finger MYND-type containing 8)
- USP37 (ubiquitin specific peptidase 37)
- ICAM1 (intercellular adhesion molecule 1)
- TXNRD1 (thioredoxin reductase 1)
- TUBB (tubulin beta class I)
- RICTOR (RPTOR independent companion of MTOR complex 2)
- PLOD2 (procollagen-lysine,2-oxoglutarate 5-dioxygenase 2)
- DST (dystonin)
- LMAN1 (lectin, mannose binding 1)
- WTAP (WT1 associated protein)
- MAP4 (microtubule associated protein 4)
- EPS8 (EGFR pathway substrate 8, signaling adaptor)
- DENND5A (DENN domain containing 5A)
- ARID4B (AT-rich interaction domain 4B)
- UBC (ubiquitin C)
- SFRP1 (secreted frizzled related protein 1)
- PCBP2 (poly(rC) binding protein 2)
- TRA2A (transformer 2 alpha homolog)
- PDPK1 (3-phosphoinositide dependent protein kinase 1)
- HSPA5 (heat shock protein family A (Hsp70) member 5)
- RNF145 (ring finger protein 145)
- SBF2 (SET binding factor 2)
- MAP3K2 (mitogen-activated protein kinase kinase kinase 2)
- RAB1A (RAB1A, member RAS oncogene family)
- PNISR (PNN interacting serine and arginine rich protein)
- TMSB4X (thymosin beta 4 X-linked)
- SEPTIN7 (septin 7)

Set: Belzutifan_SNU-423
Belzutifan perturbation in SNU-423 cell line (Tahoe Therapeutics)
